# BRD-K87737963_CYT387_HS578T_3_h_0.04_um

Organism: Homo sapiens
Source: Harmonizome dataset LINCS L1000 CMAP Signatures of Differentially Expressed Genes for Small Molecules
Set type: small molecule perturbation
Association: gene-small molecule associations by differential expression of gene following small molecule perturbation
Measurement: gene expression by L1000 assay

Increased expression (34):
1060P11.3, ACOT7, ADO, CHI3L1, COL4A6, CXCL13, CYP1B1, DEGS1, DNAJC12, DPYD, DUSP7, FEZ2, HNMT, HOPX, HOXC6, IL7R, KCTD12, KRT17, LEPROTL1, LPAR1, MAF, MMP7, MSMO1, NPY1R, PI3,
PLAT, SEMA3C, SLC16A3, TFAP2B, THAP11, TLE4, TM4SF1, TOX3, TSPAN8

Decreased expression (40):
- AEBP1 (AE binding protein 1)
- AKR1C3 (aldo-keto reductase family 1 member C3)
- ANGPTL2 (angiopoietin like 2)
- ASRGL1 (asparaginase and isoaspartyl peptidase 1)
- CCN2 (cellular communication network factor 2)
- CFD (complement factor D)
- CKB (creatine kinase B)
- DNTT (DNA nucleotidylexotransferase)
- EMX2 (empty spiracles homeobox 2)
- F2RL1 (F2R like trypsin receptor 1)
- GADD45B (growth arrest and DNA damage inducible beta)
- GCH1 (GTP cyclohydrolase 1)
- HEBP2 (heme binding protein 2)
- ID3 (inhibitor of DNA binding 3)
- ID4 (inhibitor of DNA binding 4)
- KIF5C (kinesin family member 5C)
- LOC100505650
- MAP7 (microtubule associated protein 7)
- MID1 (midline 1)
- MT1E (metallothionein 1E)
- MT1F (metallothionein 1F)
- MT1G (metallothionein 1G)
- MT1M (metallothionein 1M)
- NEBL (nebulette)
- OLFML3 (olfactomedin like 3)
- PCP4 (Purkinje cell protein 4)
- PDLIM1 (PDZ and LIM domain 1)
- PLIN2 (perilipin 2)
- PROM1 (prominin 1)
- RGCC (regulator of cell cycle)
- SASH1 (SAM and SH3 domain containing 1)
- SCGB2A1 (secretoglobin family 2A member 1)
- SEL1L3 (SEL1L family member 3)
- SLC26A2 (solute carrier family 26 member 2)
- SLC39A8 (solute carrier family 39 member 8)
- TFPI (tissue factor pathway inhibitor)
- TMEM243 (transmembrane protein 243)
- TPD52L1 (TPD52 like 1)
- VTCN1 (V-set domain containing T cell activation inhibitor 1)
- ZHX2 (zinc fingers and homeoboxes 2)
